Perturbed factor: RELA (DataSet_03_222)
Organism: Homo sapiens
Source: KnockTF
Method: differential expression after knockdown or knockout of a transcription factor or cofactor; direction is not given

Most changed genes, in the source's order (500):
IFI6, LCE2A, CXCL10, IFI27, ITGA8, AREG, DTX3L, IL24, SEMA6A, SLITRK6, PI3, PARP9, HMGCS1, IFI44, IFIH1, HERC6, PARP14, COLEC10, OAS2, TNFAIP3, DDX60, MMP12, LRRN3, PDE5A, RELA,
HMGCR, MMP3, SNORA38B, MIR222, H1-4, OAS3, EPSTI1, PARP12, EDIL3, LCE1F, H3C7, CPA4, MMP10, LAPTM5, CXCL1, GPR37, SCD, LPCAT2, H4C11, IFIT3, PLXDC2, CTSS, BCL2A1, H2AC8, NFKBIA,
IRAK2, CYP1B1, IL6, MITF, FAM180A, RRAD, ARRDC4, STAT1, PLSCR1, CCL2, CFH, SAMHD1, INMT, ICAM1, MX1, TOP2A, INSIG1, H4C13, SLC16A6, APOL6, H2AC4, IFIT5, DSEL, ADAMTS1, EBF1,
IL1B, INSC, KRTAP1-5, TRIM14, SYTL5, SNORD113-2, HEPHL1, GRIK2, CHRM2, H4C3, ITGA1, MGAT5, LCE2B, SSRP1, ABCB1, TMOD1, SOD2, H3C12, POSTN, SMAD1, IFI35, KITLG, C3, RPS6KA3, IL1A,
SLC14A1, PDIA3, POMK, NUAK2, ANGPT1, PPP1R3C, CCNA2, GPNMB, DACH1, CNN1, BIRC3, MASTL, F2RL2, PRKACB, DPYSL2, SAA2, ADAMTS19, CKAP2L, CSF3, PPARG, TNFRSF10D, MYPN, MYO1D, DNAI3, DCC,
GPCPD1, IFIT2, MELK, MIR147B, H2AC19, IL13RA2, TRNP1, ACSL4, IDI1, LRIG1, A2M, IGFBP5, ITPR3, SCN9A, SYT16, ADAMTS9, SLC7A11, ASS1, RAB38, SQLE, PTGS2, PCDH10, TSPAN13, H3C2, SAA1,
TACR1, DPP4, DDX60L, RPS6KA6, NDUFAB1, TRIM21, MVD, XAF1, ARSJ, H3C1, NIPAL3, MIR635, COL3A1, ACAT2, SEMA6D, LOC100129550, PCDH18, COL8A1, IRAG1, MT1G, SLC39A10, DTL, H4C6, LY96, RFTN2,
ALPK2, TAP1, UACA, H2BC17, CXCL8, ATP6V0A1, IL11, CDK17, SNORA22, MMP16, SERPINB4, EPB41L5, PROS1, PLCB1, ID2B, HSD17B7P2, RBM24, H2BC14, ULBP1, PLCB4, RIGI, PSG2, FAM171B, C6orf62, SLC2A12,
KIF11, DIO2, CCL20, RNF144B, TMTC1, ROBO2, CCDC68, ZC3HAV1, CDKN2B, H3C15, STARD4, H2BC7, H2AC11, EDNRB, TNFAIP6, SLC40A1, CXCL2, H2BC10, SHISA2, TPP1, ATP10D, ID1, PLPPR4, PGM5P2, RNF128,
CHST15, LYST, FOXD1, CLCN3, SLC7A1, FZD7, ZNF804A, SMC4, TRANK1, FRY, WFDC1, BMP2, CYP51A1, ARSK, ARNT2, GFPT2, HMCN1, GBP1, LRRC1, MEST, TFAM, LCE2C, RGS4, ANO4, GINS1,
GALNT5, SMOC1, CYP26B1, PLAT, ACTG2, H2AC21, HSD17B7, PRNP, TGFB2, MSH2, ATP6V0D2, IFNE, H2AX, RHOJ, HK2, CDC23, KRT34, ABCC3, EYA4, PLK4, TRIP13, GCLC, CTDSPL2, NPC1, PBK,
SRPX2, ACTA2, SKA1, HGF, MIR1208, TMPO, LIN7A, KCNN3, DDX21, SEH1L, RFC5, BDKRB2, CCL3, AKAP12, NDP, SPP1, TAGLN, TAF15, SNORD114-2, MIR329-2, TMEM35A, FBLN5, TMEM132A, CA12, SNORD82,
COL5A2, SNORD32B, BHLHE40, ADAM19, PGM2L1, SECISBP2, MKI67, H4C4, PCDH9, MIR493, FEN1, CPNE2, COL12A1, PGM5, TOM1L1, CCNB1, RGS5, MIR518B, TREM1, OR4F15, SNORA75, N4BP2, H4C2, CCL3L3, LMO7,
SYT14, TBC1D19, ERAP1, PRIM1, DTNA, POU2F2, MCM7, SMS, SLC9A6, TMEM47, RMRP, SPEN-AS1, RNF138, VWA5A, KCTD4, SNORD99, SNORD75, EIF2AK2, MTA2, MIR329-1, GEN1, PTGER4, CENPU, SAMD9, TTLL7,
SENP1, IL33R, LAMA4, POLR1F, CEMIP, JAG1, USP18, CLGN, FMN1, CSTF2T, BTBD8, RAPGEF4, IGFBP4, NUSAP1, CXCL6, ID3, SAMD9L, RGS2, SECTM1, TMEM156, RASA1, PRPS1, GALNT1, KLF2, FLVCR1,
ASPM, OASL, MIR621, CLU, SNORA70E, RRM2, GLIPR1, SNRK, RASGRP3, FDFT1, APBA1, ZWINT, ZNF841, GBP3, DRP2, SNORA31, PARM1, SNORD113-1, H2AC20, DNAJB4, LRRTM2, CNDP2, ZNF271P, MR1, KLHL12,
SEMA3C, FOXM1, NPTN, CROT, BRCA2, LIPG, ZNF404, SLC25A4, UGCG, SLC2A3, RABL3, FANCI, WDR54, SRGN, GPR135, SNORD60, TNIP1, ATP6V1A, CCDC14, USP1, EREG, GGCT, RNU4ATAC, FOXC1, ISG15,
FKBP14, MFSD1, USP47, RBMS3, TXNIP, BRCC3, DKK1, DMXL2, PRC1, GPR63, ATG4A, SUPT16H, DCHS1, CNTNAP1, MAN2A1, APC, NTSR1, PLPP3, IL1R1, FBXO32, ARHGAP11B, GALNT10, PPIF, SCARNA12, SNORD64,
G0S2, GREM2, MCM6, SRPRA, PARD6B, LRP8, HJURP, CSGALNACT1, KRTAP1-1, RECK, MBNL2, ETV1, TBX5, CYP2S1, PSME2, ZFPM2, CDC20, WASF3, JPT2, SP110, SLC17A5, ANLN, POLR2G, ODC1, OAS1,
PCLAF, PIK3CG, CES1P1, HSDL1, IL1RAPL1, PCGF5, ME1, NOLC1, KRTAP4-12, POLA2, RTTN, C1RL, PXK, INPP4B, KCNN2, PDP1, MIR221, SRRD, NIPSNAP3A, DORIP1, SHCBP1, CABYR, LRP12, LSS, LDAH
